CPC004 HA1E 6H-rhamnetin-10.0
Homo sapiens, Enrichr library LINCS L1000 Chem Pert

Set type: genes differentially expressed after treatment with a drug or compound
Resource: https://clue.io/

Up-regulated or higher (59):
DBR1 CLCNKB CCNA2 MAPKBP1 PMVK SYNGR3 IFNW1 DCAF11 AK2 TBC1D1 PTPRJ LINC00115 EHD2 CASP1 EIF5A PPFIBP2 RAP2A OGT KDM6A TBC1D9 CEP76 ARHGAP12 PTK2B DTNA NPAS1
AMZ2 PIP4K2A MISP ADSL MFNG BNC2 CEP104 ARHGDIA CLEC7A ERG ARHGEF6 ARG2 TACC2 ITGB3 DUSP7 HOXB8 RETREG2 PATZ1 HAVCR1 KLHL20 NOX1 CNKSR1 OPRPN KCNA10 TRAPPC11
ATXN1 KCNK5 CAPN1 NMT1 TGFBR2 CCR3 ELOC H2BC8 C5

Down-regulated or lower (45):
GET1 PTPN1 GNAT1 XBP1 ARID5B ATP2B2 GFPT2 BNIP3 KCNJ5 SH3BP5 ABCB6 ARID1A CLDN7 CHD7 CDC40 BMP7 TMEM267 OPLAH CYP3A43 NOTCH1 CRHR1 BCAN RAB31 GP2 MLN
FAM149B1 LMX1B DHRS7 HES1 CXCR5 CRISP1 EPB41L2 ZNF10 ARID4A CDV3 GRWD1 NFIB COMMD8 DNAJB5 ESRRA ETF1 DSN1 AQP1 CD28 CDK5R1
